Pyridoxine (hydrochloride)_A498
Homo sapiens, Harmonizome dataset Tahoe Therapeutics Tahoe 100M Perturbation Atlas

Pyridoxine (hydrochloride) perturbation in A498 cell line (Tahoe Therapeutics)

Set type: drug perturbation
Association: gene-drug perturbation associations by differential expression of gene following drug perturbation
Measurement: gene expression by RNA-seq

Increased expression (100):
- ASPH (aspartate beta-hydroxylase)
- CD44 (CD44 molecule (IN blood group))
- TXNRD1 (thioredoxin reductase 1)
- PLOD2 (procollagen-lysine,2-oxoglutarate 5-dioxygenase 2)
- MYH9 (myosin heavy chain 9)
- GLIS3 (GLIS family zinc finger 3)
- KYNU (kynureninase)
- SPTBN1 (spectrin beta, non-erythrocytic 1)
- MX1 (MX dynamin like GTPase 1)
- DCBLD2 (discoidin, CUB and LCCL domain containing 2)
- IMMP2L (inner mitochondrial membrane peptidase subunit 2)
- SLC7A11 (solute carrier family 7 member 11)
- FAT1 (FAT atypical cadherin 1)
- SMAD3 (SMAD family member 3)
- CSF1 (colony stimulating factor 1)
- HNRNPA2B1 (heterogeneous nuclear ribonucleoprotein A2/B1)
- RNF213 (ring finger protein 213)
- FLNA (filamin A)
- DDX60L (DExD/H-box 60 like)
- CRIM1 (cysteine rich transmembrane BMP regulator 1)
- SRRM2 (serine/arginine repetitive matrix 2)
- GAPDH (glyceraldehyde-3-phosphate dehydrogenase)
- DST (dystonin)
- TSHZ2 (teashirt zinc finger homeobox 2)
- PDE4D (phosphodiesterase 4D)
- IFI44L (interferon induced protein 44 like)
- NRP2 (neuropilin 2)
- EFNA5 (ephrin A5)
- MKI67 (marker of proliferation Ki-67)
- FLNB (filamin B)
- RRM2 (ribonucleotide reductase regulatory subunit M2)
- HDAC9 (histone deacetylase 9)
- ZSWIM6 (zinc finger SWIM-type containing 6)
- STAT1 (signal transducer and activator of transcription 1)
- TLE4 (TLE family member 4, transcriptional corepressor)
- RIGI (RNA sensor RIG-I)
- SHB (SH2 domain containing adaptor protein B)
- INTS6 (integrator complex subunit 6)
- OSMR (oncostatin M receptor)
- SP100 (SP100 nuclear body protein)
- NFIB (nuclear factor I B)
- HIVEP2 (HIVEP zinc finger 2)
- IGFN1 (immunoglobulin like and fibronectin type III domain containing 1)
- FHL2 (four and a half LIM domains 2)
- ANKS1B (ankyrin repeat and sterile alpha motif domain containing 1B)
- GFPT2 (glutamine--fructose-6-phosphate transaminase 2)
- RDH10 (retinol dehydrogenase 10)
- TGFA (transforming growth factor alpha)
- EEF2 (eukaryotic translation elongation factor 2)
- PLEKHA6 (pleckstrin homology domain containing A6)
- MSN (moesin)
- NRIP1 (nuclear receptor interacting protein 1)
- TOP2A (DNA topoisomerase II alpha)
- MBNL1 (muscleblind like splicing regulator 1)
- MCL1 (MCL1 apoptosis regulator, BCL2 family member)
- SVIL (supervillin)
- TGM2 (transglutaminase 2)
- AFF1 (ALF transcription elongation factor 1)
- CREB5 (cAMP responsive element binding protein 5)
- OAS2 (2'-5'-oligoadenylate synthetase 2)
- SLFN5 (schlafen family member 5)
- ASPM (assembly factor for spindle microtubules)
- NCAPG2 (non-SMC condensin II complex subunit G2)
- IFIT2 (interferon induced protein with tetratricopeptide repeats 2)
- SPTAN1 (spectrin alpha, non-erythrocytic 1)
- SEMA4A (semaphorin 4A)
- CALM2 (calmodulin 2)
- OAS3 (2'-5'-oligoadenylate synthetase 3)
- SLC4A4 (solute carrier family 4 member 4)
- DOCK5 (dedicator of cytokinesis 5)
- TRIP12 (thyroid hormone receptor interactor 12)
- GCLC (glutamate-cysteine ligase catalytic subunit)
- GLIPR1 (GLI pathogenesis related 1)
- COL4A1 (collagen type IV alpha 1 chain)
- LRRFIP1 (LRR binding FLII interacting protein 1)
- CDC42BPA (CDC42 binding protein kinase alpha)
- FUS (FUS DNA/RNA binding protein)
- SLC38A2 (solute carrier family 38 member 2)
- NRP1 (neuropilin 1)
- HUWE1 (HECT, UBA and WWE domain containing E3 ubiquitin protein ligase 1)
- ATAD2 (ATPase family AAA domain containing 2)
- ANXA1 (annexin A1)
- IQCJ-SCHIP1 (IQCJ-SCHIP1 readthrough)
- ENAH (ENAH actin regulator)
- PLCB1 (phospholipase C beta 1)
- WWOX (WW domain containing oxidoreductase)
- IFIT1 (interferon induced protein with tetratricopeptide repeats 1)
- PSAT1 (phosphoserine aminotransferase 1)
- IQGAP3 (IQ motif containing GTPase activating protein 3)
- ITGA2 (integrin subunit alpha 2)
- VMP1 (vacuole membrane protein 1)
- ABTB2 (ankyrin repeat and BTB domain containing 2)
- ICAM1 (intercellular adhesion molecule 1)
- TBC1D5 (TBC1 domain family member 5)
- YWHAZ (tyrosine 3-monooxygenase/tryptophan 5-monooxygenase activation protein zeta)
- SAMD9 (sterile alpha motif domain containing 9)
- MBNL2 (muscleblind like splicing regulator 2)
- SYNE2 (spectrin repeat containing nuclear envelope protein 2)
- ASAP1 (ArfGAP with SH3 domain, ankyrin repeat and PH domain 1)
- KPNA4 (karyopherin subunit alpha 4)

Decreased expression (100):
FRMD4A VIM HSP90B1 TMSB10 RRBP1 ZCCHC7 SCD GPC6 TTC3 CP RAB2A FTH1 AKAP9 P4HB GOLGA4 IGFBP3 PRRC2C HSPA5 ZFP36L1 P3H2 ACBD3 MTDH RABGEF1 CTSD NDRG1
BIRC6 LMAN1 GNAS ANKIB1 PLIN2 NUFIP2 TMEM165 TPST1 COG5 RTN4 TRAM1 TFPI2 S100A6 CADM1 ATP13A3 GARS1 MRPS6 PIK3C2A TAX1BP1 KPNB1 ACSL4 SCFD2 UBA6 SOD2 TPM1
PDIA3 COPB1 MYADM CBX3 ARFGEF2 GFPT1 MINDY2 GCC2 HM13 RAB1A HSPB1 CALU CKAP4 RND3 ABCA1 GGNBP2 HMGA1 TPM4 TANC2 NAMPT NUCB2 IARS1 UGCG MON2 AKR1B1
SRP72 PAPSS2 CEP95 NUCKS1 PFN1 ANXA4 SQLE VPS53 HSPD1 EIF2AK3 UBXN4 ZMYND8 TKT UBE2D2 LTN1 SPAG9 SEPTIN7 MAP3K2 HLA-E PTBP3 RPS6KA2 HLA-B NOP58 PRKRIP1 LIMS1
